Gene list: Chemerin Inhibits Impairing Neovessels GSE98672 1
Species: Mus musculus
Database: Enrichr library RNAseq Automatic GEO Signatures Mouse
Study: GSE98672
Set type: genes differentially expressed between conditions of a GEO RNA-seq study

Up-regulated or higher (250):
Abca8a, Abhd14b, Abi2, AC149090.1, Acbd7, Adamts1, Adgrl3, Adm, Ahdc1, Ajm1, Ak4, Akt3, Amot, Angpt1, Ank3, Ankrd44, Aqp1, Arhgap5, Arl13b, Arrdc3, Atf7, Atp2b1, Atp2c2, Bbs1, Bhlhe40,
Bmp4, Bmpr1a, Bnip3, Boc, Bsn, Ca11, Cacna2d1, Cacng7, Calcrl, Camkk1, Cbx6, Cbx7, Ccdc136, Cd164, Cdon, Cfh, Cfhr2, Chst10, Clmp, Col6a1, Col6a2, Cpq, Creb3l2, Crebrf, Crtam,
Cuedc1, Cux1, Cx3cl1, Cxxc4, Cyth3, Dcaf6, Dcdc2a, Dclk2, Ddr1, Dennd2a, Dgki, Dhx40, Dnajb9, Dnajc27, Dtx3, Dtx4, Dync2li1, Ebf4, Edil3, Egln3, Eid1, Eno2, Enpp2, Epha3, Epn2,
Etv1, Eya1, F2r, F3, Fam135a, Fbxl16, Fgf10, Fmo3, Fmo4, Fndc3a, Fndc3b, Foxa1, Foxc1, Foxg1, Frmd6, Frzb, Gabbr1, Gabrd, Gata4, Ghr, Gigyf1, Gli2, Gm16332, Gm20431, Gnao1,
Golm2, Grik5, Grm7, Gulp1, Gxylt2, H1f0, H2bc21, Hopx, Hoxb9, Hoxd9, Ighv1-22, Il17rd, Il1r1, Insig2, Ip6k2, Isl1, Jade1, Kansl1l, Kat6b, Kdm3a, Kdm4b, Kdm5b, Kdm6b, Kif21b, Kirrel3,
Lhfpl4, Tbx1, Lmo4, Lrig1, Ltbp3, Ltbp4, Lyve1, Lztfl1, Map2, Map3k12, Masp1, Matn2, Mecom, Meis1, Mmp11, Msi2, Mtss2, Narf, Nbea, Nfia, Nr2f1, Nrbp2, Nrn1, Ntn1, Nyap1,
Obsl1, Pax9, Pbx1, Pcdhac2, Pcdhb22, Pcgf2, Pcmtd1, Pdk1, Pdlim5, Peg10, Peg3, Per1, Pfkm, Phex, Phf1, Phlpp1, Pik3r1, Plod1, Plod2, Plscr4, Plxna3, Pnma2, Ppm1l, Ppp3ca, Prdx4,
Prpf40b, Ptn, Pyroxd2, Rab36, Rab6b, Ralgds, Ralgps2, Rapgefl1, Rassf8, Rassf9, Rbm5, Rcor2, Rfx3, Rgma, Rgmb, Rgs11, Rnf207, Rpl31-ps8, Runx1t1, Samtor, Scn9a, Sdc2, Sdsl, Sema3a, Sema4c,
Sema4g, Sertad4, Sgms2, Slc1a4, Slc4a3, Slitrk6, Smg6, Snx9, Sox4, Speg, Spry1, Spry2, Ssbp2, Stc1, Stra6, Stxbp6, Sun1, Sync, Syngap1, Tafa1, Tbc1d16, Tcf12, Tcf7l2, Tecrl, Tgfbr3,
Thsd7a, Tiam2, Tle1, Tmcc2, Tmx4, Traf5, Trpm5, Trps1, Tshz1, Tspan9, Tusc3, Usp11, Usp29, Vamp2, Vcan, Vegfc, Vmac, Wasl, Wls, Zfp157, Zfp781b, Zfp827, Zfr2, Zfta, Zic2

Down-regulated or lower (250):
Abcc3 Abcg3 Abi3 Abtb3 Acsbg1 Acta2 Adam12 Adgrf5 Adgrl2 Aif1 AIM1 Ak1 Angptl4 Anln Aoc3 Apoc2 Apoe Arel1 Arhgap19 Arhgap27 Arhgef37 Arrb2 Arrdc4 Aurka B2m
Bcl2a1b Bgn Bok C5ar2 Ca13 Card11 Ccdc88c Ccl5 Ccnb2 Ccng1 Ccr6 Cd300c2 Cd300e Cd300lf Cd38 Cd52 Cd93 Cdh11 Cdkn1a Cenpe Cfb Clec14a Clec4a1 Col12a1 Crabp1
Crip2 Csf3r Ctsk Ctsw Ctxnd1 Cxcl16 Cxcl3 Cyfip2 Cyp51 Def6 Dglucy Dhcr24 Dhx58 Disp2 Dram1 Dusp9 Dysf Ebi3 Elfn1 Elovl6 Eomes Epb41l4a Epsti1 Erc2 Etv4
Fbln2 Fcgr1 Fcgr4 Fdps Foxm1 Fpr1 Fpr2 Fzd1 Gimap6 Gm15128 Gm20547 Gm5150 Gpr149 Gpr65 Grem2 Gtse1 Gvin1 Gvin4 Gzma H2-D1 H2-K1 H2-Q4 H2-Q7 H2-T24 Hck
Hhip Hoxa11 Idi1 Ifi205 Ifih1 Igfbp7 Ighv2-9 Ighv5-17 Il10ra Il12rb1 Il13ra1 Il2rb Inhbb Inka2 Irf7 Itga7 Itgb7 Jcad Jdp2 Kdr Kif20a Kif26b Kif2c Klra13-ps Klra8
Klrb1c Knstrn Kpna2rt L1cam Lama5 Lax1 Lck Ldlr Lgals3bp Lox Lpcat2 Lrrc32 Lst1 Mefv Meox2 Mgst1 Mical2 Mid1-ps1 Milr1 Mmp8 Mmp9 Ms4a4a Ms4a7 Mtus1 Myo10
Nav2 Nbeal2 Ncapg2 Ncr1 Nectin4 Neurl3 Nkg7 Nlrc5 Nlrp3 Nod2 Notch1 Npc2 Nr1h3 Nuak2 Oas1a Olfml3 Otulinl Pcdh1 Pcsk5 Pdgfrb Pf4 Phlda3 Pim1 Pimreg Pknox2
Pla2g7 Plac8 Plin2 Plxna4 Pnp Postn Pou2f2 Ppa1 Ppbp Prg4 Prkar1b Prl2c3 Psmb8 Psmb9 Pstpip1 Ptk2b Qng1 Rasa3 Rasa4 Rflnb Rgs2 Rnf144a Rnf144b Rnf183 RP24-176A1.3
S1pr3 Samhd1 Scarf1 Sema4d Serpinb2 Spic Sirpb1a Sirpb1b Sirpb1c Slamf7 Slc28a2 Slc38a4 Slc40a1 Slfn8 Smoc2 Sox11 Sp100 Sp110 Spata13 Specc1 Speer4b Sqle Sting1 Syn1 Syne3
Tap1 Tbc1d2 Tent5a Themis2 Timp1 Tlr7 Tmcc3 Tmem132e Tmem51 Tnfrsf23 Tnn Tns3 Tpm1 Trex1 Trim30a Trim30d Tspan11 Tspan6 Tuba4a Tubb3 Tubb6 Unc13d Urah Zbp1 Zmynd15
